Organism: Homo sapiens
Source: Harmonizome dataset LINCS L1000 CMAP CRISPR Knockout Consensus Signatures
Set type: gene perturbation
Association: gene-gene associations by differential expression of gene A following perturbation of gene B
Measurement: gene expression by L1000 assay

Increased expression (250):
ATP6V1D, IFI27, SFRP1, SNCA, ABLIM1, HSPA1A, C3, MTUS1, ZDHHC6, LMO2, SGK1, TNFRSF10B, SERPINB2, TFF1, XPO7, PTK2, CA2, GABRP, PLIN2, FN1, CXCL8, TARBP1, GREB1, PROM1, KLF6,
MYOF, TACSTD2, PODXL, TNFSF10, KYNU, DEFB1, COG7, GOLGA8H, KLF4, CXCL1, CDKN1A, HSPB8, TCTA, GDF15, RGS5, XIC, PPP1R15A, IFIT3, NPIPB3, KLK10, SPRR3, LITAF, FABP4, MCL1, LAT2,
ADM, KRT23, LGALS3BP, MT1E, CD40, ANXA1, IFI6, RND3, OXA1L, AQP3, ITIH5, KRT14, CLDN10, TUBB2A, HERPUD1, HMOX1, CRYAB, KRT17, LXN, CXCL5, NPY1R, SAT1, SRPX, MUC5B, PLIN3,
DAXX, NEU1, ADAMTS5, HSPA6, ZMAT3, ADAMTS1, LAMC2, OXTR, DKK1, TGFA, PRNP, FOSB, ASAP1, TFPI2, SERPINA1, EIF2S3, TRIM22, DHRS9, MATN2, DST, FMO1, HSP90AB1, GPRC5B, CXCL12, TGFBR3,
MVP, PAPSS2, CLCA4, DNAJA1, MITF, TRIP6, KCNJ15, ALDH1A3, SERPINA5, IRF8, PDGFD, RRAGD, MPDZ, MBD1, RASSF2, DEFB4A, EDNRB, ATF3, KRT7, CLTB, IER5, MCAM, MX1, UPK1B, SEC62,
NDRG2, AQP1, MSN, ENPEP, OLFML2A, VLDLR, PKD1P1, NR2F2, ADCY1, TRIM29, PALMD, SLC4A1, SCD5, PMAIP1, IGF2BP2, SASH1, KRT6A, STOM, PRRG1, RGCC, SCPEP1, GJA1, PHLDA2, LIPG, SLC31A2,
PLK2, DDX21, UQCRH, RREB1, TSC22D2, RBM34, HSP90AA1, SEC14L1, ABCA8, APOD, GSDME, EIF4B, SIK1, HSPA5, SSR3, AHSA1, IER3, EIF6, HSPH1, DNAJC7, DAAM1, STX16, AKT3, GABARAPL1, NPIPA1,
H2BC5, BAMBI, TCN1, RBMS1, SLC6A14, LHFPL6, SPATS2L, S100A14, MT1X, APOLD1, OAS3, CAST, COL15A1, MBNL2, TUBB6, TOMM20, MICB, BCL6, RAB8B, OGA, TGM2, AHNAK, IGF1, SNHG32, CYP1A1,
VCL, PLAAT3, MGLL, ZNF185, CX3CR1, ABHD4, RHCG, CTBP2, FGF9, IGSF1, IGFBP4, IFI44L, TPBG, LAMP5, ANXA2P2, PDE4B, RARRES1, SWAP70, KCNJ16, HNRNPA1, NOTCH2NLA, NOLC1, CEBPB, KLK6, LAMB1,
KRT6B, SCGB2A1, PHLDA1, CHGB, DUSP5, HBD, SHTN1, OPHN1, IFIT1, SRSF5, COX15, IGF1R, MKNK2, MAP1LC3B, ZNF721, SOX10, LAMP3, NT5C2, PUM3, SLC25A37, GALC, HMBOX1, SIRPA, SALL1, KANK1

Decreased expression (249):
COMP, RPS4Y1, LTBP1, PCP4, CHI3L1, THAP12, TPSAB1, AGR2, SYNGR3, NMU, AKR7A2, NFATC3, INSIG1, TMEM106C, PENK, GCHFR, PDGFC, COL11A1, MAD2L1, SSBP2, ELN, FST, ATP2A3, ELOVL6, POLR2L,
CD52, LGR4, HADHA, DACH1, LRRC15, OIP5, SIRT3, DCXR, CD9, PRKCB, AEBP1, HMGB1, KDM5D, SPINK1, CERK, CACNA2D2, ACTL6A, SPTSSA, DCK, CIAO3, SFTPB, GGH, TXNDC9, HAS2, DNMT3A,
PSRC1, SNX7, ENC1, PAK1, PPP1R3C, CDK1, NSL1, AKR7A3, TMEM106B, PRUNE2, VTCN1, FBLN1, AUTS2, SFTPA2, SI, AURKB, EIF1AY, CTSZ, ANKRD49, PDGFRA, CSRP3, WTAP, SAC3D1, ID1, RANBP1,
GLS, HMGN4, LOXL1, CCNB1, BIRC5, NIPSNAP2, POLE2, CCNB2, NUSAP1, LTF, PTP4A3, ITGBL1, ITGA8, DLGAP5, TARDBP, SKI, SMCHD1, ZNF423, NPM3, OLFM4, MDK, ALOX5, FGFR3, ITGAE, KYAT3,
RBX1, PTMS, EFHC2, DEFA4, ABCC3, HPGD, NPEPL1, NADK, ZNF395, TIPRL, TENT4A, PLCB1, PRDX4, KRAS, UAP1, SLIT2, MTCH2, NBL1, MOXD1, TFAM, CBX3, PAXIP1, LOX, RAMP1, P4HA1,
DBF4, WASF1, ANO3, ATF1, ARNT2, IFI30, MGAM, CAMKK2, GSTM3, PGC, CAMP, COL1A2, ARFGAP3, TMEM165, AAMDC, PSMA6, ADSL, TACC3, SHMT2, GLOD4, PAQR3, BAD, CLC, VAMP5, LEPR,
SLC30A5, VCAM1, PSPH, LAPTM4B, GNA11, LBR, ADAM9, DPYSL2, RPA3, NUDT11, EMC9, GPSM2, NUP160, CAPZA2, SORT1, MANSC1, ASNS, DPYD, SULF1, SLC3A1, IL1R1, YEATS4, APOC3, CHKB, MYO5C,
PHTF2, IPO9, GRK2, SDHAF3, GTPBP8, NSMF, PRKCI, ADK, NDUFA5, CD1E, JCHAIN, TBL2, NDUFA6, EMILIN1, CPA3, CPB1, PPP1CB, THOC6, TMEM38B, PTP4A2, NDUFS6, LSM6, ILF2, FBXO5, PPA2,
PLA2G4A, H1-0, HEPH, DHCR7, SYBU, PRELID3B, SOCS2, HAMP, NEK2, TRMT5, LGR5, CEP57, LDHA, SRD5A1, FASTKD3, KRT20, LRRC40, FIS1, G3BP2, IFRD2, PHYH, PDE10A, PTN, INSIG2, CBY1,
TMC5, NUDT1, PPP1CA, ARPP19, MRPL20, FBXO3, HP, TMA16, PGK1, CRLF1, CEMIP, DSCC1, SOCS5, MRPL12, PRELP, PAAF1, APOC1, DLX5, STK39, DHCR24, RAD51AP1, SLC25A14, COL2A1, C1QA

Gene list: RELT
RELT tumor necrosis factor receptor. The protein encoded by this gene is a member of the TNF-receptor superfamily. This receptor is especially abundant in hematologic tissues. It has been shown to activate the NF-kappaB pathway and selectively bind TNF receptor-associated factor 1 (TRAF1). This receptor is capable of stimulating T-cell proliferation in the presence of CD3 signaling, which suggests its regulatory role in immune response. Two alternatively spliced transcript variants of this gene encoding the same protein have been reported. [provided by RefSeq, Jul 2008] (NCBI Entrez Gene Database, 84957)
Link: https://ncbi.nlm.nih.gov/gene/84957
